# CPC006 A549 24H-thiazolopyrimidine-40.0

Organism: Homo sapiens
Source: Enrichr library LINCS L1000 Chem Pert
Set type: genes differentially expressed after treatment with a drug or compound
Resource: https://clue.io/

Up-regulated or higher (54):
CCL18 ARHGAP28 EMC7 CDC27 ARID5A DEFB1 SLC27A3 CDHR1 GABRA3 GZMA ASRGL1 BAHCC1 ARSD MIR9-1HG ASMT MNAT1 CEP76 MAGI1 NOSIP PLK1 HEMK1 CAPZB PPARG APEH HFE
AK2 CTBP2 ANP32A DCAF10 C5 GREM2 COL8A2 UBQLN2 ADCY2 ATP6V0C SH3BP5 GPR22 NPAS2 CDH3 GDI2 ATP2B1 CARMIL1 TRIM13 AKR1B1 APOE HOMER2 JUN TCERG1 TAF6 ACTG1
NPRL2 SLC5A6 PRKAG2 CCL25

Down-regulated or lower (80):
CAPN3, DAXX, TIMM17B, BSPRY, ERAL1, DNAJC1, CLU, TMED10, RAP1GDS1, CDC16, CLTA, EPAS1, EML3, PTK2, CA12, EPS8L2, AKT1, CHL1, FLAD1, CPNE6, SNHG20, CLDN11, DLX4, WASF3, ETF1,
IKBKE, FOLH1, ADCK2, GPLD1, NENF, ADAMTS7, HESX1, ENSA, TMCO1, CDHR5, ARL1, GPX7, HPCA, LBR, CEP68, HSPH1, ACTR5, GUCY1A2, FKBP14, BMAL1, CDKN2D, CENPC, PPWD1, COL11A2, DVL1,
NOX5, ERBB2, ACTA1, CHRNA4, ABHD2, CALU, COPS7B, CACNG1, LAMA3, DNAJB1, COPS8, C2CD2, EIF5A, EFCAB11, CLIC1, C6orf62, CLEC7A, TFDP1, PAFAH1B3, COX7B, NPR2, BLOC1S1, EIF1AX, TEAD3, ATP5MJ,
IGHM, EED, HFE, H2BC8, MELK
